Gene list: CPC009 HA1E 6H-arg-a1-22 brd-k91349888-10.0
Species: Homo sapiens
Database: Enrichr library LINCS L1000 Chem Pert
Set type: genes differentially expressed after treatment with a drug or compound
Resource: https://clue.io/

Up-regulated or higher (146):
- PPFIBP2 (PPFIB scaffold protein 2)
- HTR5A (5-hydroxytryptamine receptor 5A)
- PPWD1 (peptidylprolyl isomerase domain and WD repeat containing 1)
- MPP3 (MAGUK p55 scaffold protein 3)
- PRR14 (proline rich 14)
- TAX1BP1 (Tax1 binding protein 1)
- PKLR (pyruvate kinase L/R)
- SERPINB13 (serpin family B member 13)
- ZKSCAN4 (zinc finger with KRAB and SCAN domains 4)
- PHC1 (polyhomeotic homolog 1)
- TCFL5 (transcription factor like 5)
- IGHM (immunoglobulin heavy constant mu)
- HUS1 (HUS1 checkpoint clamp component)
- PHACTR1 (phosphatase and actin regulator 1)
- FASTKD5 (FASTK mitochondrial RNA regulator 5)
- RPL18 (ribosomal protein L18)
- NR0B2 (nuclear receptor subfamily 0 group B member 2)
- KDM4B (lysine demethylase 4B)
- PTPN21 (protein tyrosine phosphatase non-receptor type 21)
- ADCK2 (aarF domain containing kinase 2)
- HSP90B1 (heat shock protein 90 beta family member 1)
- IFI44L (interferon induced protein 44 like)
- L1CAM (L1 cell adhesion molecule)
- NOX4 (NADPH oxidase 4)
- MELK (maternal embryonic leucine zipper kinase)
- TOX4 (TOX high mobility group box family member 4)
- TCF3 (transcription factor 3)
- NSUN6 (NOP2/Sun RNA methyltransferase 6)
- CYP2W1 (cytochrome P450 family 2 subfamily W member 1)
- ZNF10 (zinc finger protein 10)
- CEP104 (centrosomal protein 104)
- KATNA1 (katanin catalytic subunit A1)
- PRX (periaxin)
- ZNF492 (zinc finger protein 492)
- GRK6 (G protein-coupled receptor kinase 6)
- XK (X-linked Kx blood group antigen, Kell and VPS13A binding protein)
- ACAA2 (acetyl-CoA acyltransferase 2)
- CEP76 (centrosomal protein 76)
- ATP2A3 (ATPase sarcoplasmic/endoplasmic reticulum Ca2+ transporting 3)
- IQCH (IQ motif containing H)
- SULT1E1 (sulfotransferase family 1E member 1)
- TAPBPL (TAP binding protein like)
- POU3F2 (POU class 3 homeobox 2)
- ELOVL6 (ELOVL fatty acid elongase 6)
- DPT (dermatopontin)
- INSL3 (insulin like 3)
- ZBP1 (Z-DNA binding protein 1)
- SUB1 (SUB1 regulator of transcription)
- PPIA (peptidylprolyl isomerase A)
- NPTN (neuroplastin)
- ZSCAN18 (zinc finger and SCAN domain containing 18)
- CASP1 (caspase 1)
- FBXO9 (F-box protein 9)
- BNIP3 (BCL2 interacting protein 3)
- BIRC3 (baculoviral IAP repeat containing 3)
- FOXM1 (forkhead box M1)
- NPR2 (natriuretic peptide receptor 2)
- ATP5MJ (ATP synthase membrane subunit j)
- DKFZP434A062 (uncharacterized LOC26102)
- MEAK7 (MTOR associated protein MEAK7)
- COPZ1 (coat protein complex I subunit zeta 1)
- TMPRSS3 (transmembrane serine protease 3)
- DICER1 (dicer 1, ribonuclease III)
- CLCNKB (chloride voltage-gated channel Kb)
- MACO1 (macoilin 1)
- COPS7B (COP9 signalosome subunit 7B)
- RANBP9 (RAN binding protein 9)
- RPA1 (replication protein A1)
- CACNA1I (calcium voltage-gated channel subunit alpha1 I)
- HSPH1 (heat shock protein family H (Hsp110) member 1)
- GABRQ (gamma-aminobutyric acid type A receptor subunit theta)
- IL6ST (interleukin 6 cytokine family signal transducer)
- TCF12 (transcription factor 12)
- PID1 (phosphotyrosine interaction domain containing 1)
- PPP1R14B (protein phosphatase 1 regulatory inhibitor subunit 14B)
- IGFBP1 (insulin like growth factor binding protein 1)
- HSPG2 (heparan sulfate proteoglycan 2)
- TM2D3 (TM2 domain containing 3)
- IL27RA (interleukin 27 receptor subunit alpha)
- KRT31 (keratin 31)
- SLC14A2 (solute carrier family 14 member 2)
- IER3IP1 (immediate early response 3 interacting protein 1)
- NPFFR1 (neuropeptide FF receptor 1)
- TCP11L1 (t-complex 11 like 1)
- VEGFA (vascular endothelial growth factor A)
- NR3C1 (nuclear receptor subfamily 3 group C member 1)
- ZFAND5 (zinc finger AN1-type containing 5)
- UTP14A (UTP14A small subunit processome component)
- CEP72 (centrosomal protein 72)
- COPS8 (COP9 signalosome subunit 8)
- KDM4A (lysine demethylase 4A)
- NR4A3 (nuclear receptor subfamily 4 group A member 3)
- ENPP1 (ectonucleotide pyrophosphatase/phosphodiesterase 1)
- LMO4 (LIM domain only 4)
- REEP4 (receptor accessory protein 4)
- PNP (purine nucleoside phosphorylase)
- YIPF1 (Yip1 domain family member 1)
- CALU (calumenin)
- CDC14B (cell division cycle 14B)
- SYNRG (synergin gamma)
- APBA1 (amyloid beta precursor protein binding family A member 1)
- LMX1B (LIM homeobox transcription factor 1 beta)
- PTPRC (protein tyrosine phosphatase receptor type C)
- NPAS2 (neuronal PAS domain protein 2)
- KLHL11 (kelch like family member 11)
- NPEPL1 (aminopeptidase like 1)
- CPD (carboxypeptidase D)
- IBTK (inhibitor of Bruton tyrosine kinase)
- ITGB5 (integrin subunit beta 5)
- KRT6A (keratin 6A)
- DYRK1B (dual specificity tyrosine phosphorylation regulated kinase 1B)
- ARHGAP19 (Rho GTPase activating protein 19)
- ANK1 (ankyrin 1)
- ARHGAP33 (Rho GTPase activating protein 33)
- RPAIN (RPA interacting protein)
- GJB3 (gap junction protein beta 3)
- DTNA (dystrobrevin alpha)
- CRK (CRK proto-oncogene, adaptor protein)
- CMAS (cytidine monophosphate N-acetylneuraminic acid synthetase)
- ZSCAN2 (zinc finger and SCAN domain containing 2)
- OR1D2 (olfactory receptor family 1 subfamily D member 2)
- NFKBIB (NFKB inhibitor beta)
- ITGA8 (integrin subunit alpha 8)
- TJAP1 (tight junction associated protein 1)
- CXCL2 (C-X-C motif chemokine ligand 2)
- IPO7 (importin 7)
- KCNK5 (potassium two pore domain channel subfamily K member 5)
- NRXN2 (neurexin 2)
- TBC1D13 (TBC1 domain family member 13)
- BAZ2A (bromodomain adjacent to zinc finger domain 2A)
- SLC27A3 (solute carrier family 27 member 3)
- ALDH3A2 (aldehyde dehydrogenase 3 family member A2)
- HUNK (hormonally up-regulated Neu-associated kinase)
- DMWD (DM1 locus, WD repeat containing)
- GTF3C2 (general transcription factor IIIC subunit 2)
- KCND2 (potassium voltage-gated channel subfamily D member 2)
- TBC1D1 (TBC1 domain family member 1)
- ZSWIM1 (zinc finger SWIM-type containing 1)
- ZWILCH (zwilch kinetochore protein)
- HAVCR1 (hepatitis A virus cellular receptor 1)
- TAF4 (TATA-box binding protein associated factor 4)
- RREB1 (ras responsive element binding protein 1)
- NR0B1 (nuclear receptor subfamily 0 group B member 1)
- ITGB2 (integrin subunit beta 2)
- PPP6R1 (protein phosphatase 6 regulatory subunit 1)
- PPP1CA (protein phosphatase 1 catalytic subunit alpha)

Down-regulated or lower (99):
- ABLIM1 (actin binding LIM protein 1)
- ACO2 (aconitase 2)
- ADAMTS2 (ADAM metallopeptidase with thrombospondin type 1 motif 2)
- AFM (afamin)
- AKAP1 (A-kinase anchoring protein 1)
- AKAP10 (A-kinase anchoring protein 10)
- AKR1C1 (aldo-keto reductase family 1 member C1)
- ANG (angiogenin)
- AP3D1 (adaptor related protein complex 3 subunit delta 1)
- AP3S2 (adaptor related protein complex 3 subunit sigma 2)
- APBB2 (amyloid beta precursor protein binding family B member 2)
- APOC4 (apolipoprotein C4)
- ARID3B (AT-rich interaction domain 3B)
- ARID5B (AT-rich interaction domain 5B)
- ASGR2 (asialoglycoprotein receptor 2)
- ATG12 (autophagy related 12)
- ATP5PO (ATP synthase peripheral stalk subunit OSCP)
- ATXN7L1 (ataxin 7 like 1)
- B4GALT1 (beta-1,4-galactosyltransferase 1)
- BABAM2 (BRISC and BRCA1 A complex member 2)
- BCAT1 (branched chain amino acid transaminase 1)
- BCR (BCR activator of RhoGEF and GTPase)
- BHMT2 (betaine--homocysteine S-methyltransferase 2)
- BID (BH3 interacting domain death agonist)
- BLNK (B cell linker)
- BLOC1S1 (biogenesis of lysosomal organelles complex 1 subunit 1)
- BMP2K (BMP2 inducible kinase)
- BMP3 (bone morphogenetic protein 3)
- BMP8B (bone morphogenetic protein 8b)
- BRCA2 (BRCA2 DNA repair associated)
- BTC (betacellulin)
- BTG3 (BTG anti-proliferation factor 3)
- BUB1 (BUB1 mitotic checkpoint serine/threonine kinase)
- C1QL1 (complement C1q like 1)
- C9 (complement C9)
- CACNB1 (calcium voltage-gated channel auxiliary subunit beta 1)
- CALCOCO1 (calcium binding and coiled-coil domain 1)
- CALU (calumenin)
- CAPRIN2 (caprin family member 2)
- CAV1 (caveolin 1)
- CCDC33 (coiled-coil domain containing 33)
- CCNL1 (cyclin L1)
- CD40 (CD40 molecule)
- CD55 (CD55 molecule (Cromer blood group))
- CD6 (CD6 molecule)
- CDV3 (CDV3 homolog)
- CEP83 (centrosomal protein 83)
- CGREF1 (cell growth regulator with EF-hand domain 1)
- CHN2 (chimerin 2)
- CIB2 (calcium and integrin binding family member 2)
- CLDN7 (claudin 7)
- COPE (coat protein complex I subunit epsilon)
- CPS1 (carbamoyl-phosphate synthase 1)
- CRB1 (crumbs cell polarity complex component 1)
- CREBBP (CREB binding lysine acetyltransferase)
- CREBZF (CREB/ATF bZIP transcription factor)
- CRNN (cornulin)
- CRYZ (crystallin zeta)
- CTNND1 (catenin delta 1)
- CTTN (cortactin)
- CYFIP2 (cytoplasmic FMR1 interacting protein 2)
- CYP2A7 (cytochrome P450 family 2 subfamily A member 7)
- DDX3X (DEAD-box helicase 3 X-linked)
- DENR (density regulated re-initiation and release factor)
- DEPDC5 (DEP domain containing 5, GATOR1 subcomplex subunit)
- DLK2 (delta like non-canonical Notch ligand 2)
- DNAH3 (dynein axonemal heavy chain 3)
- DUS1L (dihydrouridine synthase 1 like)
- ERLIN2 (ER lipid raft associated 2)
- ESS2 (ess-2 spliceosome associated protein)
- FMO2 (flavin containing dimethylaniline monoxygenase 2)
- FOXG1 (forkhead box G1)
- FXYD5 (FXYD domain containing ion transport regulator 5)
- GGA1 (golgi associated, gamma adaptin ear containing, ARF binding protein 1)
- GOLPH3L (golgi phosphoprotein 3 like)
- GPATCH8 (G-patch domain containing 8)
- HADHB (hydroxyacyl-CoA dehydrogenase trifunctional multienzyme complex subunit beta)
- HESX1 (HESX homeobox 1)
- HRH3 (histamine receptor H3)
- HRK (harakiri, BCL2 interacting protein)
- ITIH3 (inter-alpha-trypsin inhibitor heavy chain 3)
- KDSR (3-ketodihydrosphingosine reductase)
- KIT (KIT proto-oncogene, receptor tyrosine kinase)
- LYRM1 (LYR motif containing 1)
- NRF1 (nuclear respiratory factor 1)
- NUS1P3 (NUS1 pseudogene 3)
- OPLAH (5-oxoprolinase, ATP-hydrolysing)
- OXA1L (OXA1L mitochondrial inner membrane insertase)
- OXCT1 (3-oxoacid CoA-transferase 1)
- PMAIP1 (phorbol-12-myristate-13-acetate-induced protein 1)
- PPP1R17 (protein phosphatase 1 regulatory subunit 17)
- PSMD9 (proteasome 26S subunit, non-ATPase 9)
- RECK (reversion inducing cysteine rich protein with kazal motifs)
- SPR (sepiapterin reductase)
- SQOR (sulfide quinone oxidoreductase)
- ST6GALNAC2 (ST6 N-acetylgalactosaminide alpha-2,6-sialyltransferase 2)
- TOP2A (DNA topoisomerase II alpha)
- TP53BP1 (tumor protein p53 binding protein 1)
- ZC2HC1C (zinc finger C2HC-type containing 1C)
